Gene set: Hesperidin_NCI-H460
Species: Homo sapiens
Database: Harmonizome dataset Tahoe Therapeutics Tahoe 100M Perturbation Atlas
Description: Hesperidin perturbation in NCI-H460 cell line (Tahoe Therapeutics)
Set type: drug perturbation
Association: gene-drug perturbation associations by differential expression of gene following drug perturbation
Measurement: gene expression by RNA-seq

Increased expression (100):
- HSPA5 (heat shock protein family A (Hsp70) member 5)
- CXCL8 (C-X-C motif chemokine ligand 8)
- SPAG9 (sperm associated antigen 9)
- ERO1A (endoplasmic reticulum oxidoreductase 1 alpha)
- FN1 (fibronectin 1)
- NAMPT (nicotinamide phosphoribosyltransferase)
- SOD2 (superoxide dismutase 2)
- HSP90B1 (heat shock protein 90 beta family member 1)
- PDE3A (phosphodiesterase 3A)
- RASSF8 (Ras association domain family member 8)
- RBPJ (recombination signal binding protein for immunoglobulin kappa J region)
- HSP90AB1 (heat shock protein 90 alpha family class B member 1)
- NUP58 (nucleoporin 58)
- FTH1 (ferritin heavy chain 1)
- MAP4K4 (mitogen-activated protein kinase kinase kinase kinase 4)
- PGK1 (phosphoglycerate kinase 1)
- KDM6A (lysine demethylase 6A)
- BIRC6 (baculoviral IAP repeat containing 6)
- CDH13 (cadherin 13)
- PSMD14 (proteasome 26S subunit, non-ATPase 14)
- FNDC3B (fibronectin type III domain containing 3B)
- KMT2C (lysine methyltransferase 2C)
- CANX (calnexin)
- HIF1A (hypoxia inducible factor 1 subunit alpha)
- PCBP2 (poly(rC) binding protein 2)
- GPRC5A (G protein-coupled receptor class C group 5 member A)
- ATP13A3 (ATPase 13A3)
- PDIA6 (protein disulfide isomerase family A member 6)
- ANXA1 (annexin A1)
- WDR43 (WD repeat domain 43)
- USP3 (ubiquitin specific peptidase 3)
- TRA2A (transformer 2 alpha homolog)
- ENO1 (enolase 1)
- GRB10 (growth factor receptor bound protein 10)
- HSPA9 (heat shock protein family A (Hsp70) member 9)
- WAC (WW domain containing adaptor with coiled-coil)
- GLS2 (glutaminase 2)
- PMAIP1 (phorbol-12-myristate-13-acetate-induced protein 1)
- CNOT2 (CCR4-NOT transcription complex subunit 2)
- SCD (stearoyl-CoA desaturase)
- NAP1L1 (nucleosome assembly protein 1 like 1)
- LRPPRC (leucine rich pentatricopeptide repeat containing)
- WDR45B (WD repeat domain 45B)
- TENT5A (terminal nucleotidyltransferase 5A)
- PDIA3 (protein disulfide isomerase family A member 3)
- MKLN1 (muskelin 1)
- RTN4 (reticulon 4)
- NCKAP1 (NCK associated protein 1)
- MATR3 (matrin 3)
- TRIO (trio Rho guanine nucleotide exchange factor)
- GBE1 (1,4-alpha-glucan branching enzyme 1)
- HELZ (helicase with zinc finger)
- ZFAND3 (zinc finger AN1-type containing 3)
- TFG (trafficking from ER to golgi regulator)
- ECPAS (Ecm29 proteasome adaptor and scaffold)
- UBA6 (ubiquitin like modifier activating enzyme 6)
- RBM39 (RNA binding motif protein 39)
- RNF145 (ring finger protein 145)
- BZW1 (basic leucine zipper and W2 domains 1)
- GFPT1 (glutamine--fructose-6-phosphate transaminase 1)
- BTAF1 (B-TFIID TATA-box binding protein associated factor 1)
- PSME4 (proteasome activator subunit 4)
- PPP2R2A (protein phosphatase 2 regulatory subunit Balpha)
- KDM3A (lysine demethylase 3A)
- GARS1 (glycyl-tRNA synthetase 1)
- RLF (RLF zinc finger)
- RICTOR (RPTOR independent companion of MTOR complex 2)
- YWHAE (tyrosine 3-monooxygenase/tryptophan 5-monooxygenase activation protein epsilon)
- B4GALT5 (beta-1,4-galactosyltransferase 5)
- HNRNPU (heterogeneous nuclear ribonucleoprotein U)
- HILPDA (hypoxia inducible lipid droplet associated)
- ADAM17 (ADAM metallopeptidase domain 17)
- ABL2 (ABL proto-oncogene 2, non-receptor tyrosine kinase)
- AGFG1 (ArfGAP with FG repeats 1)
- OGA (O-GlcNAcase)
- NFAT5 (nuclear factor of activated T cells 5)
- OLA1 (Obg like ATPase 1)
- RAD23B (RAD23 nucleotide excision repair protein B)
- COPA (coat protein complex I subunit alpha)
- FMNL2 (formin like 2)
- NPM1 (nucleophosmin 1)
- MTHFD2 (methylenetetrahydrofolate dehydrogenase (NADP+ dependent) 2, methenyltetrahydrofolate cyclohydrolase)
- USP9X (ubiquitin specific peptidase 9 X-linked)
- CHD1 (chromodomain helicase DNA binding protein 1)
- SSBP2 (single stranded DNA binding protein 2)
- RAP1B (RAP1B, member of RAS oncogene family)
- ELL2 (elongation factor for RNA polymerase II 2)
- ARRDC3 (arrestin domain containing 3)
- KMT2E (lysine methyltransferase 2E (inactive))
- TSC22D2 (TSC22 domain family member 2)
- ARIH1 (ariadne RBR E3 ubiquitin protein ligase 1)
- WTAP (WT1 associated protein)
- DYRK1A (dual specificity tyrosine phosphorylation regulated kinase 1A)
- DNER (delta/notch like EGF repeat containing)
- UBE2D3 (ubiquitin conjugating enzyme E2 D3)
- LRRFIP2 (LRR binding FLII interacting protein 2)
- NBAS (NBAS subunit of NRZ tethering complex)
- CAMTA1 (calmodulin binding transcription activator 1)
- ANKRD11 (ankyrin repeat domain 11)
- ATP2B1 (ATPase plasma membrane Ca2+ transporting 1)

Decreased expression (100):
- GRAMD1B (GRAM domain containing 1B)
- CDH11 (cadherin 11)
- PDE4D (phosphodiesterase 4D)
- TFPI2 (tissue factor pathway inhibitor 2)
- MT2A (metallothionein 2A)
- GDA (guanine deaminase)
- PDE10A (phosphodiesterase 10A)
- EFNA5 (ephrin A5)
- RPS6 (ribosomal protein S6)
- COL8A1 (collagen type VIII alpha 1 chain)
- BASP1 (brain abundant membrane attached signal protein 1)
- COL4A5 (collagen type IV alpha 5 chain)
- PITPNC1 (phosphatidylinositol transfer protein cytoplasmic 1)
- RGS2 (regulator of G protein signaling 2)
- TGFBI (transforming growth factor beta induced)
- TM4SF1 (transmembrane 4 L six family member 1)
- PDLIM5 (PDZ and LIM domain 5)
- PSD3 (pleckstrin and Sec7 domain containing 3)
- RPL26 (ribosomal protein L26)
- RPS2 (ribosomal protein S2)
- DST (dystonin)
- NRCAM (neuronal cell adhesion molecule)
- SLC2A13 (solute carrier family 2 member 13)
- TMSB10 (thymosin beta 10)
- CENPF (centromere protein F)
- RPL37A (ribosomal protein L37a)
- DOCK5 (dedicator of cytokinesis 5)
- SAMD4A (sterile alpha motif domain containing 4A)
- MFF (mitochondrial fission factor)
- SPTBN1 (spectrin beta, non-erythrocytic 1)
- ASPH (aspartate beta-hydroxylase)
- CYP1B1 (cytochrome P450 family 1 subfamily B member 1)
- KYNU (kynureninase)
- RPS12 (ribosomal protein S12)
- RPS19 (ribosomal protein S19)
- RPL12 (ribosomal protein L12)
- MKI67 (marker of proliferation Ki-67)
- RPLP1 (ribosomal protein lateral stalk subunit P1)
- DGKD (diacylglycerol kinase delta)
- RAB3B (RAB3B, member RAS oncogene family)
- PALLD (palladin, cytoskeletal associated protein)
- ESYT2 (extended synaptotagmin 2)
- RPL19 (ribosomal protein L19)
- PLEKHA5 (pleckstrin homology domain containing A5)
- RPL38 (ribosomal protein L38)
- BCAR3 (BCAR3 adaptor protein, NSP family member)
- SLF1 (SMC5/6 complex localization factor 1)
- RPL9 (ribosomal protein L9)
- SLC7A2 (solute carrier family 7 member 2)
- CTSL (cathepsin L)
- RPL35A (ribosomal protein L35a)
- GREM2 (gremlin 2, DAN family BMP antagonist)
- RPS8 (ribosomal protein S8)
- TMX4 (thioredoxin related transmembrane protein 4)
- MAML3 (mastermind like transcriptional coactivator 3)
- IFIT3 (interferon induced protein with tetratricopeptide repeats 3)
- KRT19 (keratin 19)
- ANTXR1 (ANTXR cell adhesion molecule 1)
- RPL7 (ribosomal protein L7)
- CTSC (cathepsin C)
- RPS29 (ribosomal protein S29)
- SRGN (serglycin)
- TBXT (T-box transcription factor T)
- SPOCK1 (SPARC (osteonectin), cwcv and kazal like domains proteoglycan 1)
- BPTF (bromodomain PHD finger transcription factor)
- PM20D1 (peptidase M20 domain containing 1)
- CTIF (cap binding complex dependent translation initiation factor)
- RPH3AL (rabphilin 3A like (without C2 domains))
- VIM (vimentin)
- CFLAR (CASP8 and FADD like apoptosis regulator)
- PYGL (glycogen phosphorylase L)
- SORBS2 (sorbin and SH3 domain containing 2)
- DOCK4 (dedicator of cytokinesis 4)
- ARHGAP29 (Rho GTPase activating protein 29)
- RPS13 (ribosomal protein S13)
- ZBTB38 (zinc finger and BTB domain containing 38)
- GLIS3 (GLIS family zinc finger 3)
- TOP2A (DNA topoisomerase II alpha)
- IFIT2 (interferon induced protein with tetratricopeptide repeats 2)
- BDNF (brain derived neurotrophic factor)
- NCOA7 (nuclear receptor coactivator 7)
- ACTR2 (actin related protein 2)
- DISP1 (dispatched RND transporter family member 1)
- BCAS3 (BCAS3 microtubule associated cell migration factor)
- TUSC3 (tumor suppressor candidate 3)
- NPAS2 (neuronal PAS domain protein 2)
- ZEB2 (zinc finger E-box binding homeobox 2)
- RPL36 (ribosomal protein L36)
- PCBP3 (poly(rC) binding protein 3)
- SH3KBP1 (SH3 domain containing kinase binding protein 1)
- MT1X (metallothionein 1X)
- RPS3 (ribosomal protein S3)
- RPS21 (ribosomal protein S21)
- MYOF (myoferlin)
- ASPM (assembly factor for spindle microtubules)
- GNAS (GNAS complex locus)
- ANKRD28 (ankyrin repeat domain 28)
- EXT1 (exostosin glycosyltransferase 1)
- WWTR1 (WW domain containing transcription regulator 1)
- RNF19A (ring finger protein 19A, RBR E3 ubiquitin protein ligase)
